# CPC006 MCF7 24H-necrostatin-1-160.0

Organism: Homo sapiens
Source: Enrichr library LINCS L1000 Chem Pert
Set type: genes differentially expressed after treatment with a drug or compound
Resource: https://clue.io/

Up-regulated or higher (57):
- ENSA (endosulfine alpha)
- LOC100170939
- ERGIC3 (ERGIC and golgi 3)
- FOXC2 (forkhead box C2)
- COL10A1 (collagen type X alpha 1 chain)
- CDHR1 (cadherin related family member 1)
- ABAT (4-aminobutyrate aminotransferase)
- FGA (fibrinogen alpha chain)
- CD40 (CD40 molecule)
- CACNB2 (calcium voltage-gated channel auxiliary subunit beta 2)
- USP14 (ubiquitin specific peptidase 14)
- METTL4 (methyltransferase 4, N6-adenosine)
- PROS1 (protein S)
- CALM1 (calmodulin 1)
- MISP (mitotic spindle positioning)
- ASRGL1 (asparaginase and isoaspartyl peptidase 1)
- BAG4 (BAG cochaperone 4)
- KAZN (kazrin, periplakin interacting protein)
- IGLV6-57 (immunoglobulin lambda variable 6-57)
- APBB2 (amyloid beta precursor protein binding family B member 2)
- CLN3 (CLN3 lysosomal/endosomal transmembrane protein, battenin)
- COL11A1 (collagen type XI alpha 1 chain)
- CHN2 (chimerin 2)
- BAHCC1 (BAH domain and coiled-coil containing 1)
- C2orf68 (chromosome 2 open reading frame 68)
- PTK2B (protein tyrosine kinase 2 beta)
- ANK1 (ankyrin 1)
- ATP2B1 (ATPase plasma membrane Ca2+ transporting 1)
- BHLHE40 (basic helix-loop-helix family member e40)
- ERLIN1 (ER lipid raft associated 1)
- CFH (complement factor H)
- CD47 (CD47 molecule)
- ABCA1 (ATP binding cassette subfamily A member 1)
- SYNGR3 (synaptogyrin 3)
- ADH5 (alcohol dehydrogenase 5 (class III), chi polypeptide)
- CEP68 (centrosomal protein 68)
- CLU (clusterin)
- SNCA (synuclein alpha)
- ATF4 (activating transcription factor 4)
- CD81 (CD81 molecule)
- BNC2 (basonuclin zinc finger protein 2)
- RPAP1 (RNA polymerase II associated protein 1)
- XBP1 (X-box binding protein 1)
- COIL (coilin)
- KANSL1L (KAT8 regulatory NSL complex subunit 1 like)
- GJD2 (gap junction protein delta 2)
- KCND3 (potassium voltage-gated channel subfamily D member 3)
- CARD10 (caspase recruitment domain family member 10)
- HLA-DRA (major histocompatibility complex, class II, DR alpha)
- AMDHD2 (amidohydrolase domain containing 2)
- NOX1 (NADPH oxidase 1)
- RPS6KB1 (ribosomal protein S6 kinase B1)
- FLJ42627 (uncharacterized LOC645644)
- CASKIN2 (CASK interacting protein 2)
- FRMPD1 (FERM and PDZ domain containing 1)
- B3GALT1 (beta-1,3-galactosyltransferase 1)
- MIA2 (MIA SH3 domain ER export factor 2)

Down-regulated or lower (23):
ARL6IP4, TIMM44, NET1, OGDH, LINC01565, ACOX1, APBB2, CASP10, BDH2, TIMM17B, TCERG1, ATP2B4, SCCPDH, CDK16, IL13RA1, CDC16, PAK4, HLA-DMA, CTBP2, AMD1, AZI2, ARHGEF6, POP4
